# Chb8 Embryonic Insulin Receptor GSE60328 1

Organism: Homo sapiens
Source: Enrichr library RNAseq Automatic GEO Signatures Human
Set type: genes differentially expressed between conditions of a GEO RNA-seq study

Up-regulated or higher (250):
SLC46A1, DCC, ZNF619, CASP10, SHTN1, SAMD5, DSP, ITGA11, ZNF385B, HSPB8, AHNAK2, LMO2, MRS2, TPPP3, ITGA3, KLHDC8A, ARRB1, ZNF585B, NDST4, H2AC18, ABHD12B, TNC, SERPINE1, ECEL1, ELL2,
CREB5, CAVIN1, LMCD1, ITLN2, ERRFI1, LCP1, PDLIM5, PDK1, LARP1B, HS6ST1, NBPF14, DCT, GDF3, FN1, CHMP4C, NPPB, PMEPA1, PERP, ACTA1, ZIC1, TMEM132D, SPINT2, TPM1, TPTEP1, DDAH1,
SLC17A6, CACNG4, MAGEB17, BMP4, CLVS1, SLC52A3, SYNC, IL32, ZNF354C, SIX3, ZIC4, ZFHX4, SPP1, PDP1, CER1, ERICH5, ZBED10P, ANXA3, LEFTY1, VEPH1, CFAP161, CELF3, RPL23AP45, TAGLN2, FGF4,
HIGD1A, PLOD2, CCL2, LMO7, IFIT2, KLF5, HIVEP2, CPT1A, QPCT, FAM219A, MYT1, MIR9-1HG, ESYT2, NIPAL3, MXRA5, JAK1, LRRC61, VAX1, CALB1, CAPG, COL1A1, GCNT4, ST18, GALNT3, UBBP4,
CAPN6, COXFA4L3, CCNA1, PCDHB2, MCTP1, PHLDA3, SPINK5, PKIB, NHLH1, OR12D2, ANXA1, TGM2, SPOCK2, ANXA11, RASSF9, TAGLN, HPGD, SLC17A7, ID4, IL11, ARMCX4, TBR1, SERPINB6, KCNQ3, STMN2,
LAYN, TACC1, C1orf210, FLNB, CLSTN2, ANXA2, NSG2, NAV1, PPEF1, NPY2R, MICAL2, TES, PARM1, PCDH20, NCR3LG1, SYNPO, SERTAD4BP, NPFFR2, NR2E1, MAMDC2, CD151, PGPEP1, SPINT1, INSM2, DLX1,
EFNA1, EPCAM, CDH13, BHLHE40, CYP26A1, S100A10, PCDHGA10, GAP43, A2M, DPEP3, PDLIM1, CTHRC1, SERINC5, CDK6, DNER, EOMES, CDH20, S100A11, IRF6, DLX5, CHST9, NNAT, RFTN1, RP2, EPHA3,
CAV1, TMEM54, HID1, COCH, NT5E, GABARAPL1, INTU, CCN1, PLAAT3, VAMP8, ACSM4, HDC, EDIL3, IRS4, FOXG1, CD44, BAALC, ITGA2, PMAIP1, LBH, TP73, SMAD7, PAG1, TMC4, GCNT1,
ALDH1A3, SCRN1, MASP1, SPART, CRB3, GSTT2B, TP53I11, CTD-2311M21.2, USP53, ZNF677, SULF2, EIF4EP2, LHX2, GPR149, ARMH4, TFPI2, IFITM1, PROM1, PRNP, CADPS, MFAP3L, GRPR, PHACTR2, SKIL, PAPPA,
SLITRK6, EMX2, SPATS2L, NMRK2, FRZB, ID1, PRSS8, HSPA4L, LAMC2, RTP1, SERPINB9, PKP2, PCDH10, RCAN3, CP, DLX2, ALPK3, AMBN, CLDN4, STMN4, SLIT1, GDA, GAL, SDK1, PLPP4

Down-regulated or lower (250):
ABRAXAS1, AC138035.3, ACSS1, ACTN3, ADCY10P1, ADCYAP1R1, ADRA2B, AHSA2P, AKNA, AL513122.1, ALDH16A1, ANKRD13B, AOX1, APCDD1, ARGLU1, ARVCF, ASNS, ASPNAT, ATG16L2, ATG4C, ATP1A2, BCAN, BCL6, BCL6B, BTAF1,
BTBD3, C1GALT1C1L, C21orf58, CACNA1A, CACNA1H, CACNG7, CACNG8, CD4, CDK5RAP3, CDT1, CHGA, CHTF18, CIC, CLK1, CNFN, CNKSR3, COASY, COL9A1, CPNE4, CRABP1, CREBZF, CTDSPL, DBX1, DERA, DES,
DISP1, DOCK4, DOK5, DOT1L, DRAXIN, DRP2, DTX1, EFS, EN1, EPOP, FBXL19, FEZ1, FHOD3, FIGNL2, FNDC10, FOXB1, FOXB2, FST, FZD7, GABRA3, GDF10, GOLGA8B, GPR153, GREB1L, GRIN2B,
HAUS4, HECTD2, HES3, HMGA2, HOXA1, HOXA2, HS3ST3B1, ID2, IRX1, IRX2-DT, IRX5, ITPK1, JPH4, KAT7, KCNA2, KCNK10, KCNQ2, KIAA0513, LAMP5, LIME1, LMO3, LPCAT4, LRCOL1, LRRC45, LUC7L3,
LYN, LYNX1, LZTS2, MAP3K12, MAPK10, MBNL3, MCTS2, MDGA1, MEIS2, MMP17, MPZ, MTA1, NCAN, NCOA3, NFATC4, NGFR, NKX1-2, NLGN3, NPIPA7, NPR1, NPTX1, NR6A1, NRP2, NSUN5P1, OPN3,
OPTC, OR7E47P, OSBPL11, OSBPL6, OSCAR, OTUD3, PABPC3, PAGR1, PAMR1, PAPLN, PAX2, PAXBP1, PCDH18, PCDHA6, PCDHGB7, PCDHGC4, PDE1B, PDGFA, PGBD5, PIK3C2B, PIK3R3, PLA2G2A, PLEKHG3, PLTP, PMEL,
PNPLA4, POU3F1, PPP1R17, PPP3CA, PRKCA, PRKG1, PRMT8, PRRT2, PRTG, PTPRO, PWWP3B, QPRT, RARRES2, RASGRP2, RFX4, RGMA, RNF212, RNPC3, RP11-216N14.5, RSL24D1, RSRP1, RTN4RL2, RXRG, S100A4, SARDH,
SCML2, SELENBP1, SEMA5B, SEPTIN7, SESN3, SEZ6, SFRP2, SFRP4, SH2D5, SH3KBP1, SHF, SIRPA, SKAP2, SKI, SKIDA1, SLC25A1, SLC26A6, SLC6A9, SLC7A11, SLF2, SMG1P7, SNAP23, SOX10, SOX12, SOX13,
SPPL2B, SSBP2, STRA6, STX1B, SUFU, TAL1, TARBP1, TBL1X, TCHP, TEDC2, TELO2, TFAP2B, TGFBR3, THAP12, TIAM1, TMED5, TMEM132B, TMEM132E, TMEM167A, TNN, TRABD2B, TRANK1, TRIM45, TRMT1L, UBL3,
VARS2, VGLL3, WASF3, WDR27, WNT1, WNT10B, WNT4, WNT8A, ZDHHC14, ZEB2, ZFP62, ZFR2, ZIC2, ZIC5, ZMYM3, ZNF177, ZNF280C, ZNF423, ZNF502, ZNF559, ZNF559-ZNF177, ZNF594, ZNF680, ZNF69, ZNF826P

Study: GSE60328
